Organism: Mus musculus
Source: Enrichr library HDSigDB Mouse 2021
Set type: gene signatures collected for Huntington's disease research
Resource: https://www.hdinhd.org/

Genes (239):
Abca1, Abhd14b, Acaa2, Acyp2, Aip, Alpk2, Amotl2, Ampd2, Aplp1, Apobec2, Arap1, Arl10, Arl6ip1, As3mt, Asph, Atp6v1d, Auh, B3gat3, B3gnt2, Bach2, Bcr, Blvrb, Bub1b, Bzw2, C1qa,
C1qb, C1ql3, Cadm3, Cap2, Cbx4, Ccdc91, Cckbr, Cdc45, Cdca3, Cemip2, Cfap61, Cflar, Chrna5, Ckap4, Ckb, Cklf, Cks2, Clstn3, Cltb, Cltrn, Cmtr1, Cnnm2, Copb2, Cox5b, Cox7c,
Cox8a, Cr1l, Crybg3, Cryl1, Ctla4, Ctsz, Dcaf11, Dcaf4, Ddhd2, Dhrs7, Dhx32, Dlat, Dnajc15, Dnajc3, Dohh, Dst, E2f3, E2f6, Eef1akmt1, Eloa, Elovl2, Enc1, Ephx2, Ergic3, Etfbkmt,
Ext2, Extl2, Faap20, Fam114a2, Fgf21, Fkbp11, Fmc1, Foxp1, Frmd6, Galk2, Galnt1, Galnt2, Gdap1, Gdap1l1, Ggt7, Glo1, Gnb3, Gnb4, Gopc, Gpr137b, Hexb, Hip1r, Hmgb1, Hmgb3, Hmgn5,
Inhbb, Irs2, Isoc1, Itpr3, Jam3, Kat2b, Kcnn4, Kctd12, Kdm1a, Kifc3, Lamp2, Lima1, Limch1, Limd1, Lpar1, Lrrc49, Lrrc61, Ly86, Maged2, Magi2, Magohb, Mboat1, Mbp, Medag, Mpg,
Msrb2, Mthfs, Mydgf, Myl12b, Nat1, Nck1, Ncor2, Nek7, Nenf, Nfya, Nmnat1, Nol12, Notch1, Npepl1, Npm3, Nrarp, Nrep, Nudt19, Oaz2, Ogt, Olfm1, Otud7a, Pabpc4, Parp12, Parp9,
Pde6c, Pdia6, Pdzd11, Pigp, Pitpnm2, Pkd2, Plaat1, Plgrkt, Pmepa1, Pon1, Ppib, Ppp1r1b, Prdx2, Prpf19, Ptms, Rab22a, Rab2b, Rasa2, Rbp4, Retsat, Rfxap, Rgl3, Rnasek, Rsph9, Rxrg,
Scrn2, Sdc2, Sdsl, Sephs1, Septin8, Sertad1, Sgce, Sh3bgrl3, Sh3bp4, Shroom3, Sin3b, Six6, Slamf9, Slc25a36, Slc40a1, Slc44a1, Slc6a15, Slc7a4, Smarca1, Smyd5, Snd1, Speg, Spg21, Ssr4, St3gal3,
St6galnac5, Stat3, Stx6, Surf4, Susd4, Svop, Tc2n, Thbs1, Tiam2, Tle4, Tmed3, Tmem185a, Tmem205, Tmem242, Tmem35a, Tmem38b, Tmx2, Tor2a, Trib1, Trim21, Trim25, Trpt1, Tspan13, Ttyh2, Twf2,
Ubald2, Ubxn1, Unc5c, Uqcr11, Vps54, Wdr45b, Wfdc12, Wwox, Xbp1, Yipf1, Zdhhc2, Zfand3, Zfp30, Zmat5

Gene list: Genes Up-Regulated In Expression In Retina Of 9 Wk R7E Spinocerebellar Ataxia 7 Mice GSE3634
Study: GSE3634
